Organism: Homo sapiens
Source: Harmonizome dataset LINCS L1000 CMAP Chemical Perturbation Consensus Signatures
Set type: small molecule perturbation
Association: gene-small molecule associations by differential expression of gene following small molecule perturbation
Measurement: gene expression by L1000 assay

Increased expression (222):
NDUFS6, ANKRD40, PPBP, FEZ1, ZNF419, ADGRG2, MEOX1, OBP2A, PF4, ACTL7B, CHAD, HBBP1, TNP1, NDUFA3, MYO16, THAP3, SLC25A30, GATA1, CORIN, HBQ1, TMUB2, SPX, SELP, GNG11, TFPT,
LCN1, HOXD9, CBLB, ZNF8, GEMIN7, ZNF134, ZPBP, LYPD1, SLC6A20, HBD, ADRA2A, SEMA3D, EPHA7, SP2, CLDN3, IL37, CDK17, ACTL7A, RLN1, H2BC12, PF4V1, DYNC1LI1, YOD1, PRM1, BMAL1,
ITGA2B, HEY1, FSCN2, IFT54, CGA, GP5, PLGRKT, ZNF606, ALAS2, GMPR, IFI27, ATP5F1E, ACP2, PAGE4, TSKS, DNAJB12, MPIG6B, MRPS31, RAMP2, CHST12, RTN1, BTN2A3P, LXN, TRAT1, IFI35,
KCNA10, KLF1, HUS1, MTNR1A, IL4, F7, LST1, PTGS2, EMCN, SMIM7, ADAMTS8, CASP4, RAP1B, LIFR, CCDC106, PRPS1L1, FECH, SNCA, RLN2, KLRF1, C5orf22, TACO1, CSF3, PPM1H, CXCL2,
MMP10, PRKAA1, CEP112, NELL2, PAX2, ATP7B, BCL7B, BCL2L1, CIDEC, ELP5, DKK4, IL7R, FBXW10B, NKIRAS2, COMMD9, ZNF329, KCNIP2, CLDN16, MTF2, ROBO1, IP6K2, TCHH, GZMB, NPY5R, IL33R,
CDH5, RIT1, POMZP3, PLEKHF1, MMP17, AURKC, QPCT, PRUNE1, GNLY, CAMK1, PRKG2, PCP4, VWA7, POLR2G, TIMM22, DECR1, MASP1, BCAS3, CDC14B, C1orf174, GFRA3, SOCS2, CALCA, SHCBP1L, PPIE,
ZFAND1, HOXC13, BPIFA1, SV2C, CXCL3, ZNF771, PPP1R17, XPA, GTPBP8, GP9, SEMA4C, ZMPSTE24, BRDT, WTAP, NECAB3, SELE, CYP7B1, BRAF, HIGD1B, SOX5, MYT1, INTS6, LOC283683, HOXD10, AGBL5,
TSC22D1, PKD1L1-AS1, RAB40AL, TSSK2, ACSBG2, GVINP1, ADGRV1, ATPAF2, MYL5, ALOXE3, AKAP7, C2orf42, BEST1, KLRD1, AKIRIN1, CHRNA10, MCF2, JTB, MYO19, FCER1A, UBOX5, PCDHGA9, ANP32B, RERGL, PHLDA3,
EPB42, C22orf31, POP4, GZMH, ZNF211, F11R, LACTB2, SLAMF7, HHIPL2, SPINT1, PTGDS, RAB8B, UNKL, RELN, CCL21, HBZ, DUT, MCTP1, DPEP3, PPM1D, C4BPB, KLK14

Decreased expression (210):
ZNF395, GGA2, YWHAH, STEAP3, MBTPS1, NUCLEOLIN, TASOR2, SLC16A2, PGK1, CDK20, AK4, EFCAB14, MMP11, HAO2, ZC4H2, ANO1, IGFBP5, AGFG2, CAPG, ZNF85, MORF4L2, NONO, MYH9, PPME1, DHDDS,
SH3BGRL, CDC50A, CYP2C19, GBE1, TLN2, IQSEC2, HSPA4, SH3BP5, ARL4C, KBTBD11, USP10, PHLPP2, MCFD2, SLC36A1, KTN1, ACOT11, GSTM4, GREM1, FGFR2, LAIR1, NEU3, POGK, EZR, ROCK2, HADHB,
INA, KCTD20, DDX3X, RBFOX2, AKAP1, TEX2, S100A7, NSMCE4A, SERP1, FTSJ1, EFHD1, DOP1B, RARS1, KCNN3, PLS3, DICER1, LIMCH1, TMEM147-AS1, PRSS12, FAIM, KREMEN2, PIN4, C2CD3, CABIN1, RGS4,
SCMH1, PTPRK, MAN1C1, CASD1, IL12A, NHERF1, HIPK2, LAD1, DLG3, ZNF573, PHKA1, TCF20, SUN1, CPEB1, USO1, ZNF74, UBXN7, RTN4, ATRN, OXSR1, KIDINS220, UBR2, KLHL3, PPFIBP2, ADAM9,
DCAF6, LARP4B, MPHOSPH6, AKAP9, CER1, AP1B1, HSP90AA1, SOCS1, DIP2C, AP3B1, GPHN, PFN2, SNHG3, GJA1, CELSR1, MCCC2, PUM2, DIAPH2, GRAMD1B, FCHSD2, MAN2A1, PIEZO1, EHBP1, AMPD3, PPFIA4,
SLC23A2, EYA2, SATB1, PPFIA1, SIPA1L3, LOC730101, NFASC, IKBKB, ARHGAP32, SGSM3, PTK2B, EIF4H, MTUS2, BUB3, SLC39A14, ILF3, MYO9A, ZNF281, GALNT7, MACIR, ZC3H7B, ACTN4, CALR, ACTN1, ACTR3B,
DENND4A, NXPE4, TTC3, LBH, AKR1A1, NF1, SIRT4, PABPC1, HSD17B4, ENAH, ZEB1, OGT, TADA2A, KHK, HSPB1, MDN1, PAN2, DYNC1I2, FOXD1, GPSM3, BUB1B, SLC22A4, KRT76, PPIL2, FBXO41,
MCM10, ZNF107, SMARCA1, ABCA1, FNDC3B, VPS13D, NEAT1, KIAA1549L, SIPA1L1, MST1R, NREP, GLS2, PDCD6IP, DDX1, ARMCX4, COPB2, PCBP1, PI4KA, LRRFIP1, ARMCX2, HUWE1, SUPT16H, SCAMP5, RETN, ALDH7A1,
PTPRR, NKX3-2, ACLY, MANBA, USP34, MAP7D3, CLPX, GABRB1, DST, MACF1

Gene list: BRD-A86629089
